# CPC006 SKLU1 6H-as605240-10.0

Organism: Homo sapiens
Source: Enrichr library LINCS L1000 Chem Pert
Set type: genes differentially expressed after treatment with a drug or compound
Resource: https://clue.io/

Up-regulated or higher (89):
- CD7 (CD7 molecule)
- IL16 (interleukin 16)
- CXXC1 (CXXC finger protein 1)
- TMEM97 (transmembrane protein 97)
- RETREG2 (reticulophagy regulator family member 2)
- AICDA (activation induced cytidine deaminase)
- PSEN2 (presenilin 2)
- ERBIN (erbb2 interacting protein)
- AKAP13 (A-kinase anchoring protein 13)
- GFPT1 (glutamine--fructose-6-phosphate transaminase 1)
- ADGRE5 (adhesion G protein-coupled receptor E5)
- TAF1D (TATA-box binding protein associated factor, RNA polymerase I subunit D)
- CALU (calumenin)
- CCHCR1 (coiled-coil alpha-helical rod protein 1)
- ITGA8 (integrin subunit alpha 8)
- CTAGE11P (CTAGE family member 11, pseudogene)
- MYDGF (myeloid derived growth factor)
- ACOT9 (acyl-CoA thioesterase 9)
- NR4A2 (nuclear receptor subfamily 4 group A member 2)
- IL21R (interleukin 21 receptor)
- TRAM2 (translocation associated membrane protein 2)
- IGFBP1 (insulin like growth factor binding protein 1)
- CREB3L1 (cAMP responsive element binding protein 3 like 1)
- HMBS (hydroxymethylbilane synthase)
- CD81 (CD81 molecule)
- KLHL20 (kelch like family member 20)
- MIR9-1HG (MIR9-1 host gene)
- ATXN3 (ataxin 3)
- AMZ2 (archaelysin family metallopeptidase 2)
- CASKIN2 (CASK interacting protein 2)
- PPIA (peptidylprolyl isomerase A)
- SBSPON (somatomedin B and thrombospondin type 1 domain containing)
- ANKRD12 (ankyrin repeat domain 12)
- DNTTIP2 (deoxynucleotidyltransferase terminal interacting protein 2)
- PTPN13 (protein tyrosine phosphatase non-receptor type 13)
- KRT31 (keratin 31)
- LOXL1 (lysyl oxidase like 1)
- TM4SF1 (transmembrane 4 L six family member 1)
- MIF (macrophage migration inhibitory factor)
- MARS1 (methionyl-tRNA synthetase 1)
- EP300 (EP300 lysine acetyltransferase)
- STX1A (syntaxin 1A)
- CLCN7 (Cl-/H+ antiporter 7)
- RELB (RELB proto-oncogene, NF-kB subunit)
- FBXL12 (F-box and leucine rich repeat protein 12)
- CD4 (CD4 molecule)
- IL13RA1 (interleukin 13 receptor subunit alpha 1)
- NOSIP (nitric oxide synthase interacting protein)
- CELF3 (CUGBP Elav-like family member 3)
- ARPP19 (cAMP regulated phosphoprotein 19)
- PTMA (prothymosin alpha)
- MELK (maternal embryonic leucine zipper kinase)
- TGM1 (transglutaminase 1)
- DDX17 (DEAD-box helicase 17)
- TAF4 (TATA-box binding protein associated factor 4)
- BTF3P11 (basic transcription factor 3 pseudogene 11)
- TGM2 (transglutaminase 2)
- AAK1 (AP2 associated kinase 1)
- ECPAS (Ecm29 proteasome adaptor and scaffold)
- PSMA7 (proteasome 20S subunit alpha 7)
- FPGS (folylpolyglutamate synthase)
- EIF4B (eukaryotic translation initiation factor 4B)
- TSNAXIP1 (translin associated factor X interacting protein 1)
- CHD7 (chromodomain helicase DNA binding protein 7)
- CLN3 (CLN3 lysosomal/endosomal transmembrane protein, battenin)
- GJB3 (gap junction protein beta 3)
- ATG9A (autophagy related 9A)
- ACO2 (aconitase 2)
- GPC1 (glypican 1)
- DDR1 (discoidin domain receptor tyrosine kinase 1)
- GMFB (glia maturation factor beta)
- TALDO1 (transaldolase 1)
- HMOX1 (heme oxygenase 1)
- CCDC59 (coiled-coil domain containing 59)
- EGFR (epidermal growth factor receptor)
- BTD (biotinidase)
- DKC1 (dyskerin pseudouridine synthase 1)
- PCCB (propionyl-CoA carboxylase subunit beta)
- SMYD3 (SET and MYND domain containing 3)
- H2AC11 (H2A clustered histone 11)
- SLC22A17 (solute carrier family 22 member 17)
- CENPN (centromere protein N)
- ZBTB35 (zinc finger and BTB domain containing 35)
- IQCH (IQ motif containing H)
- PPID (peptidylprolyl isomerase D)
- BCLAF1 (BCL2 associated transcription factor 1)
- IMPDH1 (inosine monophosphate dehydrogenase 1)
- FAM182B (family with sequence similarity 182 member B)
- PRNP (prion protein (Kanno blood group))

Down-regulated or lower (63):
HDAC6, ALG12, AURKA, CROCCP3, ACKR1, CUL4B, WASHC3, ATG12, CFAP68, CHAT, DPM2, ALDH7A1, KNG1, LCN2, ERG28, CFH, CLPTM1, FAM149B1, DHX9, EPS8, ZWINT, ATXN10, ST3GAL6, NALF1, NPBWR2,
FXYD5, DHX30, SESN1, ASS1, GABRR2, ATP2B4, SH3BP5, PPP2R3C, CA4, NR2F6, PWP1, ZWILCH, PMP22, FAM153A, LINC01565, HLA-DMA, FOXG1, CTSE, RARB, ADCYAP1, CDC40, PRAF2, H3C8, GPD2, UTP25,
ATP6V0E1, AGL, RUVBL1, BBX, ACAD8, HLA-DRA, EPHA3, CLDN18, HFE, IL4R, RAP1GAP, ADAMTS7, GYS1
